Organism: Homo sapiens
Source: Enrichr library LINCS L1000 Chem Pert
Set type: genes differentially expressed after treatment with a drug or compound
Resource: https://clue.io/

Up-regulated or higher (116):
TBC1D1, ABR, ASPN, DPM2, GRM1, CAPN10, APOE, CAPN9, ALDH1L1, NAV2, DPT, ALOX5AP, CACNB2, ITGA4, CUL4B, MRPL12, EPRS1, JPT2, SYNRG, KLHL20, HECA, ETV2, NTRK2, WSB1, EI24,
SYNE2, CFAP68, TSKU, EDEM3, BTF3P11, TAX1BP1, GAPDH, GBE1, HERC5, SDHAF3, FUBP1, CFLAR, SPAG7, EBP, CDKN2A, CASP6, CDC14B, ADA, DST, H3C3, MLEC, ACOX1, PHKA1, CD24, NPHP4,
VWA7, FDFT1, CRYZ, CEP104, SPACA9, REEP5, ITGB5, ZNF10, AFF1, PTPRC, ACTG1, ACD, NEU2, ADCY3, LINC03124, NPAS1, CYP2A7P1, DNMT3L, CCNA2, NRCAM, PLS1, CCHCR1, LHCGR, CD4, ID4,
PWP1, RTN3, ALG12, CFH, CBLL1, APMAP, CDC14A, ID3, TAF1A, PROS1, OR10J1, CALD1, ANK2, CNPPD1, CCND2, RAC2, IGHM, HLA-DRA, DUSP7, AKR1C2, CAV3, H2BC8, HOMER2, RELB, FERMT2,
PRNP, ADCYAP1, ITGB6, DUSP22, FZD9, RASGRP2, POP4, TMEM230, ATXN2L, RAD50, PKP3, JAG2, ANKRD12, DNAH6, NOP14-AS1, CAV2

Down-regulated or lower (186):
CNOT4, ASNS, AMD1, DBN1, HROB, EGR1, DLK2, FGF18, EGFR, ITGB5, IKBKE, GABPB1, GFRA2, TENT4A, CDC6, DEGS1, FAM215A, EPS8L2, CLIC3, RPN1, BACH1, ARL1, CETP, CDH18, GK,
GAS7, HAL, FOLH1, H2BC9, NPC1, SACK1E, ACTB, EIF4EBP1, EED, PSME2, GOLGA7, FERMT2, ANKHD1, ADRB1, CRK, MACF1, BBLN, SOX11, NENF, FIRRM, COL5A1, ATP6V1A, ADAM5, BUB1B, ARF1,
ELF5, ELMO1, ATP6V0A1, DDR1, SMC4, FLJ11292, TNIP1, CREBZF, ANXA5, FUT2, CHD9, BDH2, GABRA5, H2AC4, FRAT2, CARHSP1, SGF29, GNB3, GTF2A1, RRP8, BMP1, CR2, E2F3, CDC14A, CIAO3,
GNAS, APP, OXCT1, H2AC8, ADRB2, HMGCS1, AURKA, CES3, CCPG1, DUSP3, ATP4A, CD86, AAK1, ASTN1, IFNA2, FRAT1, PAFAH1B3, ARAP3, SLC37A4, CDC123, GPAA1, NR1H2, DHODH, MRM2, ZNF862,
PTPRC, GRK3, SH3BP5, CFLAR, CCT5, GFI1B, CLDN11, ALOX15B, CD84, ANXA3, DOT1L, ACTA1, PRKACA, ARIH2, JMJD6, ALAD, ARHGAP26, ATP5MJ, GIP, GRIA3, CHRNA4, COL4A6, CD7, KHDC4, TIMM17B,
ANKRD36BP2, ALOX12B, TXNL4B, ADCY1, CHI3L1, FGFR2, ATP8B4, ARMCX5, NCK2, REEP4, ATP2A3, STK25, CDKL5, ARSB, H2BC5, CRYAB, ELP5, B4GALT7, GNPDA1, GTPBP4, BCL6, ATP6V1D, ASB1, ANO10, B4GALT4,
NUP133, AMH, ACOT13, LAGE3, ALOX12, H2AC6, ZC2HC1C, MYL9, GABRG2, IL1B, GPX7, STAT5B, GGTLC2, RRS1, TGFBR2, RAB31, COPB2, RALA, ARFIP1, GMIP, DAXX, CD47, GDF2, RPL39L, CENPA,
COX5B, ADGRE3, FXYD3, CLUL1, CDC16, LSR, TENT5A, HOXC4, ANKLE2, DCAKD, GUCY1A2

Gene set: CPC006 HT29 24H-bms-754807-10.0
